Organism: Homo sapiens
Source: Harmonizome dataset Carcinogenome Chemical Perturbation Carcinogenicity Signatures
Set type: small molecule perturbation
Association: gene-small molecule perturbation associations by differential expression of gene following small molecule perturbation
Measurement: gene expression by L1000 assay

Increased expression (2):
FOS, RPL39L

Decreased expression (5):
- PDLIM1 (PDZ and LIM domain 1)
- CXADR (CXADR cell adhesion molecule)
- NIT1 (nitrilase 1)
- PSMD10 (proteasome 26S subunit, non-ATPase 10)
- UFM1 (ubiquitin fold modifier 1)

Gene list: CRCGN015_HEPG2_48H:E12
4,4'-methylene-bis(2-methyl?aniline) 11.22 um perturbation at 48 h in HEPG2 (Carcinogenome)
